Organism: Mus musculus
Source: Enrichr library RNAseq Automatic GEO Signatures Mouse
Set type: genes differentially expressed between conditions of a GEO RNA-seq study

Up-regulated or higher (250):
Abhd13, Acads, Akr1a1, Aldh6a1, Amigo1, Ankrd46, Ankrd52, Apbb1ip, Apol7e, Arhgap35, Arhgef11, Atg4d, Atn1, Atp5mg, Atrn, B230219D22Rik, B3gnt7, Baiap2l1, Bbln, Bckdha, Bcorl1, Bicd1, Btbd7, C8g, Cab39l,
Caps2, Capzb, Cbfa2t2, Cbln3, Cd247, Cd4, Cd46, Cd55b, Cd6, Cdk6, Cds2, Cep68, Cep89, Cfap97d2, Chst3, Chtf18, Cmip, Cnksr3, Cntnap5a, Cop1, Cplx2, Cpne1, Csnk1g1, Cstf3, Ctdsp2-ps,
Cul7, Cxadr, CYHR1, Cytip, Dcaf7, Ddx18, Dennd11, Dffa, Dis3l, Dmap1, Dnaaf5, Dnajb5, Dnajc12, Dnal1, Dnal4, Dock11, Dpp3, Dpy19l3, Dtx3l, Edc3, Egln1, Eid1, Eif3j1, Elmo3, Emg1,
Eno1, Erap1, Erfe, Erln, Esd, Eya1, Eya3, Faf2, Fam162a, Fbxo25, Fbxo40, Fhod1, Flot2, Frs2, Gapvd1, Gbe1, Gbp2, Gltp, Gm10108, Gm11737, Gm12751, Gm16042, GM17555, Gm2223, Gm28438,
Gm28693, Gm6548, Gm9843, Gosr1, Gpd1l, Gphn, Gpr68, Gramd1c, Gstcd, H1f4, Hdac6, Heatr5a, Ice1, Ifi35, Ighv5-15, Iglc1, Iglc2, Iglv1, Iglv2, Ikzf5, Ino80, Insr, Ip6k1, Ipo13, Ipo9,
Itsn1, Kdm3b, Kidins220, Klf8, Klhdc7a, Klhl14, Limd2, Llgl1, Lsm7, Macrod1, Maml3, Map2k4, Map2k6, Mapkbp1, Matcap1, Mest, Mfsd6, Mipol1, Mrpl14, Mrpl42, Mrps23, Mrtfa, Msto1, Mtch1, Mtmr6,
Myo9a, Nab1, Ndufa8, Nefh, Nfya, Npepl1, Nploc4, Nprl2, Nup205, Oas3, Or2y7, Osbp, Osgepl1, Otog, Pafah1b2, Pcdhgb6, Phc3, Plcd4, Pmpcb, Poc1b, Poc5, Polr2k, Ppargc1a, Ppif, Ppp2r1b,
Ppp2r5d, Prelid1, Prep, Prkcq, Prpf19, Prpsap2, Psme2, Ptp4a3, Pygo2, Rab11a, Rab14, Rab40c, Rbms2, Recql, Rfxank, Rit1, Rpl10a, Sanbr, Sf3b4, Shc1, Slc22a5, Slc27a4, Slc2a8, Slc30a4, Slc33a2,
Slc39a3, Slc43a2, Slc61a1, Sned1, Snrpb, Snx4, Spata21, Spg21, Strn, Taco1, Taf1b, Tasp1, Tbc1d14, Tbc1d22b, Tctn1, Tigd3, Timm44, Tle1, Tmem164, Tmem167, Tmem175, Tmem87b, Tomm40l, Trcg1, Trim3,
Trip12, Tspan3, Ttc5, Tti2, Tubgcp6, Usp40, Vangl2, Vezt, Vps26c, Vps35, Vti1b, Wdr11, Wdr45, Wdr76, Wdtc1, Xaf1, Zbed4, Zbtb44, Zc4h2, Zfp148, Zfp282, Zfp341, Zfp940, Zfyve1, Zxdc

Down-regulated or lower (250):
4930444P10Rik, A3galt2, AC132444.1, AC133103.1, Adamts14, Adgrl1, Ahcyl2, Aif1l, Aldh3b1, Amigo3, Angptl4, Ano7, Apoc2, Apold1, Arhgap29, Art3, Art5, Bag3, Bhlhe40, Bhlhe41, Bid, Btn2a2, C730034F03Rik, Cacna1s, Cat,
Ccdc117, Ccr1, Ccrl2, Ceacam19, Cgn, Cited2, Cntn2, Col11a2, Cpe, Csf2rb, Cxcl10, Cxcr3, Ddx3x, Derl3, Dkk3, Dnaaf19, Dnaja1, Dnajb1, Dnajb4, Dnajb9, Dnase1l3, Dnm3, Dpp7, Dst, Dusp14,
Dvl2, Egln2, Egr1, Egr2, Enc1, Epop, Espn, Evc2, Fah, Fam167a, Fam167b, Fcgr2b, Ffar2, Fkbp2, Fosl1, Gas7, Gem, Gm10146, Gm10382, Gm14117, Gm15429, Gm18342, Gm2389, Gm5784, Gm7336,
Gm7592, Gmppb, Gns, Gpr55, Grap, Gtf2f1, H2-Ea, Hexim1, Hid1, Hmox1, Hs3st3b1, Hsp90aa1, Hsp90ab1, Hsp90b1, Hspa12a, Hspa1a, Hspa1b, Hspa2, Hspa5, Hspb1, Hspd1, Id2, Ifi30, Ighg3, Ighj1,
Ighm, Ighv1-26, Ighv1-4, Ighv4-1, Ighv5-4, Ighv8-12, Igkc, Igkj2, Igkj4, Igkv3-10, Igkv3-12, Igkv3-5, Igkv4-61, Igkv5-39, Igkv6-15, Igkv6-20, Igkv8-21, Il10, Il2rb, Itpr2, Katnal1, Kcnk5, Kdm2b, Klhl13, Lck,
Lilrb4a, Lilrb4b, Lima1, Lipg, Lrig1, Ly6c2, Ly6k, Lyset, Maff, Manf, Marcksl1, Matk, Mavs, Mreg, Mrfap1, Mt1, Mybpc1, Mybpc2, Myo1d, Myom1, Ncbp2, Nfatc1, Nfkbia, Nfkbie, Nfkbiz,
Nlrp1b, Npr2, Nr1d1, Nr1d2, Nrarp, Nupr2, Odc1, Or1o4, P4hb, Paip2b, Paqr5, Pck1, Phlda1, Pigr, Pim2, Pla2g7, Plau, Plcg1, Plch1, Plk3, Pls1, Ppfibp2, Ppp1r15a, Prf1, Prkcz,
Prox1, Prxl2a, Psd, Ptpn14, Pycr1, Rab11fip4, Rab20, Rad51b, Rbm47, Rbpj-ps3, Rgs4, Rassf4, RP23-145I16.3, RP23-316L10.2, Rrad, Sall3, Sec62, Selenok, Sema5a, Sema6b, Serpina10, Serpina3f, Serpinf1, Serpinf2, Sirpa,
Slc12a3, Slc15a2, Slc15a3, Slc39a4, Slc5a3, Slfn10, Smim10l1, Sowahc, Spn, Spon1, Sqstm1, St8sia6, Stom, Tank, Tbc1d16, Tbkbp1, Tbx21, Tenm4, Tgoln1, Tmc3, Tmed2b, Tmem151b, Tmem204, Tmem38b, Tmem51,
Tnfrsf17, Tnfrsf8, Tnfsf9, Tra2a, Traf1, Trim62, Trpm5, Tspan14, Tssk6, Ttc32, Tubg2, Tyw2, Wdr95, Wipf3, Wnk2, Xkrx, Zfand2a, Zfp1009, Zfp362, Zfp446, Zfp52, Zfp870, Zfp9, Zfp991, Zfp993

Gene set: Crebbp Results Represssion Lymphoma GSE79685 1
Study: GSE79685
